28d AM
Rattus norvegicus, Enrichr library TG GATES 2020

Set type: genes differentially expressed in rat or human cells and tissues after a compound
Resource: https://toxico.nibiohn.go.jp/english/

Genes (743):
Aadac, Abat, Abca1, Abca8, Abcb1a, Abcc3, Abcc6, Abcc8, Abcg1, Abcg2, Abhd1, Abhd2, Abhd5, Abhd6, Ablim1, Ablim3, Abtb3, Acacb, Acad11, Acat2, Acbd6, Ackr3, Acmsd, Aco1, Aco2,
Acot1, Acot2, Acot3, Acot4, Acot7, Acot9, Acsm2, Acsm5, Acss2, Adam11, Adam15, Adamts1, Adamts9, Adamtsl4, Adck5, Adgrv1, Adipor2, Adora2b, Aen, Afm, Afp, Agmat, Agmo, Agpat3, Aig1,
Akr1b7, Akr1c3, Aldh1a1, Aldh1a7, Aldh1b1, Aldh1l1, Aldh1l2, Aldoa, ALDR5, AMD2, Amot, Ankh, Ankrd46, Ano10, Ano7, Anxa7, Dao, Ap1s2, Apex1, Apip, Aplnr, Apoa4, Apoc2, Apon, App,
Aqp8, Por, Arhgap11a, Arhgef28, Arhgef3, Arl6ip1, Armcx3, Arpp19, Arrdc4, Asah1, Asb5, Asns, Atosa, Atox1, Atp11a, Atp1b1, Atp2b2, Atp6v0a2, Atp8b1, Atxn1l, B2m, B3gnt2, Bbox1, Bdh1, Bex3,
Bhlha15, Birc2, Bmf, Btg2, Bub1, C1rl, C2cd2, C2h4orf46, C8h11orf52, C8h11orf65, Ca3, Ca5b, Cabcoco1, Capn2, Caprin1, Castor2, Cav2, Ccdc125, Ccdc62, Ccdc85c, Ccnb1, Ccnb2, Ccnd1, Ccnf, Cd14,
Cd163, Cd300a, Cd320, Cd99l2, Cdc20, Cdc50b, Cdca3, Cdh17, Cdkn1a, Cdkn3, Cela1, Cenpk, Cfd, Cflar, Chd1l, Chek1, Chmp4c, Ciao2b, Cib2, Cidea, Cimap1b, Clcn6, Clec2d2l2, Clmb, Cln8,
Colq, Clybl, Cmtm6, Cmtm8, Cmya5, Cndp1, Col12a1, Col1a1, Col1a2, Col3a1, Col5a2, Col6a3, Col8a1, Commd6, Comtd1, Cops9, Copz2, Coq10a, Coro1a, Cpq, Cpt1b, Cpt2, Crat, Creb3l1, Crem,
Crls1, Crot, Cry1, Crybg2, Cryl1, Crym, Csrp1, Csrp2, Ctdspl, Ctf1, Ctr9, Ctsd, Ctse, Cux2, Cxcl12, Cyb5b, Cyp1a1, Cyp27a1, Cyp2a1, Cyp2c13, Cyp2d4, Cyp2f4, Cyp2j3, Cyp2j4, Cyp2t1,
Cyp2u1, Cyp3a23-3a1, Cyp4a1, Cyp4a3, Cyp4f17, Cyp51, Cystm1, Daam1, Dab1, Dact2, Dapk1, Dbi, Ddhd1, Decr1, Dennd2a, Dhdds, Dhfr, Dio1, Dixdc1, Dlgap5, Dmpk, Dnm1l, Dnmbp, Dpp7, Dsc2,
Dusp1, Ebna1bp2, Ebpl, Ech1, Echdc1, Eci1, Ect2, Ednra, Eef2k, Efna1, Egr1, Ehbp1, Lbp, Ehhadh, Eif2ak3, Eif2b3, Elapor1, Elovl2, Elovl5, Elovl6, Enc1, Enpp2, Epcam, Epha3, Erg28, Ergic1,
Eva1a, Exosc3, Extl1, Fabp5, Fabp7, Fads1, Fads2, Fam13a, Fam89a, Fbln5, Fbn1, Fbxl4, Fbxo46, Fcmr, Fdps, Fdx2, Fga, Fgf1, Fkbp11, Flvcr2, Fmo3, Fn3k, Fndc4, Fnip1, Folr2,
Foxa1, Foxh1, Foxk2, Frmd4b, Fsaf1, Gaa, Gadd45b, Gale, Gbp7, Gde1, Ggt1, Gla, Gls2, Glyatl2, GM13377, Gmcl1, Gnb5, Gnmt, Gnpda1, Got1, Gpam, Gpat4, Gpd1l, Gpld1, Gpnmb,
Gpr108, Gprasp3, Gpx2, Gramd2b, Grb7, Grtp1, Gsap, Gsta3, Gtf3a, Gucy1b2, Gulo, H6pd, Hadha, Hadhb, Hao1, Hao2, Hdac2, Hdc, Helz2, Hhex, Hjv, Hlcs, Hmgcl, Hmmr, Hmox1,
Hsd11b1, Hsd11b2, Hsd17b7, Hsdl2, Hyal3, Hykk, Ier2, Ifit2, Igdcc3, IGF1SL2, Igf2r, Igfals, Igfbp1, Igfbp2, IGHM, Il17ra, Il2rg, Il33, Il6st, Ildr2, Impa2, Inhba, Inhbe, Insig2, Ipo5,
Irs2, Irs3, Isg20, Junb, Kiaa0040, Kif20a, Kif21a, Kifc3, Klf10, Klf11, Krt23, Kynu, Lactb2, Larp4b, Cdk1, Ldhd, Lepr, Lgals1, Lgals3, Lgsn, Lima1, Limk2, Lims2, Lin7a, Lipa,
Lix1l, LOC100912469, LOC102546784, LOC102550246, LOC102550606, LOC102552343, LOC102553917, LOC102554398, LOC102555635, LOC134484068, LOC501038, LOC684841, Lox, Loxl2, Lpcat3, Lratd2, Lrig1, Lrp3, Lrpprc, Lrrfip1, Lrtm2, Ltbp4, Ly75, Lyrm1, Lysmd4,
Mafb, Manba, Maob, Map2k6, Map4k4, Mapkapk2, Mbnl3, Mcm10, Mcpt1, Mcrip2, Me1, Mertk, Mgst3, Mindy2, Miox, Mki67, Mllt3, Mlycd, Mmd2, Mme, Mmp15, Morc4, Mpdz, Mreg, Mrps18b,
Mrps33, Msra, Mtfp1, Mthfd1, Mthfr, Mtmr12, Mtmr7, Mttp, Mup4l1, MUP8, Mvk, Myadm, Mybl1, Myo1c, Myo5b, Nat8, Nbn, Ncam2, Nceh1, Nectin3, Neu2, Nfe2, Nfe2l1, Nfx1, Nipal2,
Nolc1, Nox4, Npas2, Npdc1, Npl, Nr1d1, Nr1d2, Nr3c1, Nrbp2, Nrep, Nrg1, Nt5c3b, Nt5e, Nupr1, Nusap1, Obp3, Ocln, Olr59, Orai1, Orc3, Omd, Pabpc1l2a, Pafah1b3, Pak1ip1, Pank1,
Parp6, Parp9, Parvb, Pck1, Pclaf, Pctp, Pdcd4, Pdcl3, Pde4b, Pde7a, Pdgfrb, Pdha1, Pdhx, Pdk4, Pdp2, Pdzd4, Pelo, Per3, Pex11a, Pgrmc2, Pgs1, Phgdh, Phlda3, Phtf1, Pi4k2b,
Pik3c2g, Pik3c3, Pira2, Pklr, Pla1a, Pla2g12a, Plaat3, Plbd1, Pld1, Pld3, Plekha6, Plekhb1, Plekhf1, Plin2, Plin3, Plscr1, Plvap, Pm20d2, Pmepa1, Pmm1, Pnpla3, Polg, Poteml2, Ppcs, Ppih,
Ppm1k, Ppp1r12a, Ppp2r1b, Ppp2r2a, Ppp2r2d, Ppp2r5e, Ppp3r1, Prc1, Prcp, Prelid2, Prlr, Prmt2ip, Prpsap1, Prr5, Psat1, Psma7, Pter, Ptgis, Ptprf, Pttg1, Qpct, R3hdm2, Rab30, Rab3a, Rad51b,
Rapgef4, Raph1, Rbp7, Rcan1, Rdh5, Rffl, Rgs16, Rhof, Rhpn2, Rida, Ripply1, Rnf144a, Rnf169, Rnf19a, Rrp7a, RT1-Da, RT1-Db1, Rtn4, Rxrg, S100a4, S100a6, S1pr2, Sall1, Sbspon, Sc5d,
Scap, Sds, Secisbp2l, Selenop, Serpina3m, Serpina6, Serpina7, Sesn1, Sestd1, Sez6, Sfmbt2, Sgcb, Sh3yl1, Siae, Sigmar1, Sik2, Simc1, Skil, Slc10a2, Slc13a3, Slc13a4, Slc17a2, Slc17a4, Slc1a2, Slc22a23,
Slc22a25, Slc22a30, Slc22a5, Slc22a7, Slc22a8, Slc25a15, Slc25a21, Slc25a23, Slc25a25, Slc25a48, Slc25a51l1, Slc27a2, Slc27a5, Slc29a1, Slc2a1, Slc37a4, Ca1, Slc43a2, Slc44a1, Slc44a4, Slc46a1, Slc4a4, Slc6a6, Slc7a5, Slc7a7,
Slco1a4, Slco3a1, Sltm, Slx4, Snx21, Xdh, Sorl1, Sox13, Spc24, Spc25, Spin2b, Spmip11, Spon2, Spsb4, Sqle, Sri, Ssx2ip, St6galnac4, St8sia1, St8sia3, Stac3, Stambpl1, Stap2, Stbd1, Stk24,
Suclg1, Sult1e1, Sult2a2, Dst, Sult2a6, Sult4a1, SUPT3, Syf2, Sync, Syne2, Synj2, Synpo, Tapbp, Tbcc, Tbx3, Tceal9, Tcf19, Tcf7l1, Tent4a, Tent5c, Tfap4, Tfrc, Tgm1, Thoc5, Thumpd1, Timm10b,
Tlcd1, Tle3, Tm7sf2, Tm7sf3, Tmem11, Tmem123, Tmem14c, Tmem150c, Tmem163, Tmem64, Tmem86a, Tnfrsf1b, Tnfrsf9, Tnfsf13, Tns2, Top2a, Tor3a, Tpd52l1, Tpst1, Traf1, Trib1, Trim2, Trim24, Trim36, Trim5,
Trmt61a, Tsc22d1, Tstd1, Tsx, Ttbk2, Tuba4a, Tubb4b, Tubb5, Txnip, Uap1l1, Ube2c, Ubxn2a, Ugcg, Uggt1, Ugp2, Ugt2a1, Ugt2b1, Ugt2b34, Ugt2b34l1, Vegfb, Vnn1, Vps37b, Vwa8, Wfdc21, Xiap,
Yars1, Yars2, Zbtb20, Zbtb21, Zdhhc2, Zdhhc23, Zfp287, Zfp36l2, ZFP750, Zfp758, Zfp777, Zfp821, Zfp90, Zmiz2, Zscan5b, Zwint
